Set: Phenylhydrazine-78 mg/kg in Water-Rat-Liver-1d
Species: Rattus norvegicus
Database: Enrichr library DrugMatrix
Set type: genes differentially expressed in rat or human cells and tissues after a compound
Resource: https://ntp.niehs.nih.gov/drugmatrix/

Up-regulated or higher (330):
C4bpa, Acadvl, Furin, Ppcs, Klc4, Itih3, Fgb, Lamtor4, Aifm1, Cpb2, Zdhhc16, Ppp4r3a, Idi1, Ninj1, Irak1, Ccs, Hypk, Snrnp25, Lipc, Rpl29, Tfam, Ufsp2, Hexa, Mxd4, Cox14,
Acads, Sod1, Asgr2, Ndufa10l1, Pmpca, Csad, Fth1, Ephx2, Chdh, Dmgdh, Lypla1, Amfr, Rps7-ps20, Mat1a, Adra2b, Vps4a, Hmbs, Herpud1, Fgf9, Rfc1, Pah, Adhfe1, Cib2, Cavin3, Naxd,
Sdf4, Mpst, Nr1i2, Spp2, Eef1b2, Akr1c14, Psme1, Cpt1a, Lgals8, Serping1, Acox2, Hp, Prodh2, Cyp7a1, Luc7l2, Sephs2, Jtb, Comt, Oaf, HSD3B, Mgst1, Pc, Psmc4, Cdh17, Slc22a18,
Fads2, Cisd3, Bri3, Psmb7, Cbs, Dnajc3, Mvd, Alas2, Mfsd2a, Bnip3l, Alad, Alb, Hmgb1, Puf60, Ctsh, Slc10a1, Aldh3a2, Slco2b1, Atp5f1c, Rps20, Cpn1, Urod, Decr1, Slc6a13, Ece1,
Hrg, Proc, Cfi, Fahd2a, Hadhb, Gabarap, Mst1, Apcs, Dhrs1, Lamp2, Macrod1, Abhd2, Hspa8, C1s, Rps15, Cp, Ndufs6, Apoe, Fetub, Jade1, Prelid1, Gls2, Sult1a1, Adora3, Rbis,
Acy1, UGT1A6, Retsat, Rbp1, Ndufb7, Ang, Fbxo22, Klf9, Ip6k1, Pigr, Glyatl2, Psmb3, Cib1, Rnase4, Cops4, Emc3, Pemt, Tmem150a, Pbld1, Popdc2, Mtarc2, Ces1c, Pecr, Cops6, Ftcd,
Net1, Fabp7, Mbl1, Slc25a30, Nt5e, Agt, Cideb, Scarb1, Bsg, Plekhb1, Tcp1, Crym, Hsd17b10, Cdv3l1, Nop53, Tbca, Klkb1, Tgoln2, Baat, Samm50, C3, Eif5, Tmem208, Rab17, Slc46a1,
Plg, Yars1, Rps3a, Slc25a10, Gjb1, LOC366772, Lrpprc, Pcyt2, Fah, Slc22a1, Park7, Glrx3, F10, Eef1g, Sts, Rpl32, Apoa1, Tm9sf1, Serpina3n, RT1-Da, Lrp11, Ldhal1, Prph, Psenen, Ugt2b15,
Il6r, Ei24, Gcgr, Azgp1, Ebp, Rpl10, Rnf138, Gpat4, Aadat, Spop, Plcg1, Hspa5, Nit2, Ppdpf, Nop10, Col6a1, Cox7b, Cxcl1, Gnmt, Atp5f1a, Cct2, Cyp2c6, Cd63, Tmem205, Apoa5,
Vkorc1, Col18a1, Hsd17b2, Serpina10, Anapc11, Khk, Plbd2, Acsl4, Ndufs7, Vtn, Eef2, Tmcc2, Use1, Ltap1, Pitpnb, Mgat4b, Fbp1, As3mt, Cope, Grhpr, Serpina3m, Dus1l, Map2k5, Sult2a1, Txndc12,
Gchfr, Glul, Wbp1l, Psmc2, Mrpl18, Mtss1, Mvk, Sdc2, Acaa1b, Fam120a, Ran, Rpl39, Pxmp2, Ndufb8, Chpt1, Gch1, Tst, Ahcy, Isca2, Ybx1, Tmem223, Psmb4, Atp5mf, Tpt1, Rida,
Slc38a4, Ilk, Cyp1a2, Ndufv2, Ndufs2, Abtb1, Cldn3, Stard10, Rps5, Uqcrh, Acadl, Cyp4f6, Clta, Tacr1, Glod5, Upb1, Rpsa, Pts, Mpp1, Aox1, Rab29, Eif3h, Cyp8b1, Smpd1, Cept1,
Creg1, Fmo3, Nr1h3, Tmem14c, Pfkfb1, Cyp2e1, Tarbp2, Dgat2, Adtrp, Os9, Man1b1, Hdip1, Stat3, Psmd4, Lcat, Abat, Rps17, Scp2, Asgr1, Inmt, Med4, Rps6, C5h1orf50, Serpina3c, Fmo5,
Eci3, Rsl1d1, Sds, Etfb, Mrpl30

Down-regulated or lower (270):
Perp, Pck1, Psma4, Pabir1, Slc19a2, Pmvk, Cxxc5, Acly, Abi1, Timm10, Nnt, Ibsp, C1qb, Grpel1, Hmgcs1, Orm1, Tram1, Hsd3b7, Hadh, Txnip, Abcb11, Ndufb5, Znrf1, Mrps24, Slc16a1,
Nipsnap1, Ssna1, Rad23b, Slc38a3, Mrpl15, Mal2, Ldha, Pdia3, Gckr, Rnf5, Nr1h4, Ethe1, Serpini2, Col4a1, Fam98a, Hoga1, Sh2b1, Canx, Cyp2c11, C1qbp, Dram2, Cyp51, Sert1, Hprt1, Bag3,
Rnls, Rps19, Osgin1, Rrp7a, Sc5d, Cyp3a18, Osbpl9, Ccdc47, Otc, G0s2, Uqcrc2, Shfl, Sec22b, Insig2, Psma1, Aadac, RGD1561181, Slc37a4, Slc40a1, Hacd2, Avpr1a, Asic3, Pgap6, Timm23, Cth,
Fndc3a, Gstt3, Pnrc2, Mcee, Acsl3, Mogs, Vps51, Cdc42, Tmed10, Pklr, Pgam1, Rab38, Smim14, Eif2s3, Rpl6, Fkbp11, Tubb4b, Nptxr, Ppa1, Rps10, Gsap, Cstb, Trappc13, Manba, Mtch2,
Selenof, Nipsnap3a, Bet1, P4hb, Ssr2, LOC302085, Dnaaf9, Sub1, Pcbp1, Fabp1, Ugdh, Cbr4, Tfrc, Tmed2, Swi5, Ca3, Cops9, Auh, Mdh2, Ube2g2, Gnpnat1, Maob, Sult1e1, Apoc1, Cmpk1,
Ankrd13c, Cyp2f4, Gdi2, Ppp2r1b, Abhd8, Cyp2a2, Psmd6, Vamp4, Serpind1, Adi1, Pdia4, Mrpl17, Acsl1, Chchd3, Laptm4b, Sec11c, Gstm1, Tat, Tln2, Tnfrsf9, Psma6, Vdac2, Cox5a, Ghdc, Pgrmc1,
Fasn, Cert1, Cd302, Tmem176a, Spcs3, Nlgn2, Kcna2, Hmgn1, Pgk1, Ppp1r3c, Slc34a2, Trnt1, Ndufa5, Mif, Timm8a1, C1h11orf58, Ccl6, Snx3, Atp5mc3, Cpeb4, Fbh1, Slco1a1, Tceal8, Ube2b, Bmal1,
Gc, Esd, Srrm2, LOC685548, Ttn, Atp5pb, Prdx1, Sec11a, Mpc1, Arf4, Bzw1, Hsbp1, Sccpdh, Tspan12, Tmem126a, Srsf5, Rcbtb2, Fads1, Psmg1, Selenop, Kmt2b, Tmed9, Bkgd, Wbp2, Smad5,
C9, Hspe1, Dpys, Pnrc1, Cisd1, Pon1, Wfdc2, Cd1d1, Dhtkd1, Srsf11, Vps29, Stac3, Ppif, Rpl10a, Tmed7, CES5, Cdh1, Gbe1, Serp1, Akr1d1, Kgd4, LOC120101643, Dpyd, Nrep, Bckdhb,
Ndufb11, Atp5mc2, Crem, Yipf1, Ctsc, Acaa2, Echs1, Yipf5, Ddc, C18h18orf32, Pnp, Mtarc1, Hnrnpk, Adh1c, Katnbl1, Hao2, Copa, Slc2a2, C1qa, Kdelr2, Hibadh, Mrps5, Kynu, Rcl1, Manf,
Phb2, Clpx, Micos10, Tsc22d1, Marchf6, SULT1C1, Rarres2, Cycs, Nfe2l2, Cyp2c22, Stt3b, Minpp1, Igfbp3, Me1, G6pc1, Nek7, Apoa2, Sdcbp, Carhsp1, Akr1a1
